# tetroquinone-2999

Organism: Homo sapiens
Source: Harmonizome dataset CMAP Signatures of Differentially Expressed Genes for Small Molecules
Set type: small molecule perturbation
Association: gene-small molecule associations by differential expression of gene following small molecule perturbation
Measurement: gene expression by microarray

Increased expression (96):
ABHD8, AKAP13, ALDH1L1, ALDH7A1, ALG13, ART1, ARTN, ASCL1, ATP9A, C4BPA, CA1, CAV2, CCDC81, CDC25C, CEACAM7, CLTC, COL13A1, CYP3A43, CYP4F11, DDX28, DGKI, DRD2, DST, DSTYK, DTX2P1-UPK3BP1-PMS2P11,
DUSP7, EPM2A, FAM30A, FLRT2, FLVCR2, FZR1, GALNT2, GJA8, GLG1, GPR132, GSPT1, HAB1, HOMER3, HSPA2, IGKC, ITPR2, KLF9, KLK2, KLK3, LAMP1, LIMD1, MAP7, MAP9, MET, MFAP3L,
MTARC1, MTHFR, MYF6, NCAM1, NCOR2, NDRG2, NDUFA2, NEUROG2, NMT1, ONECUT2, PAPPA, PAX8, PDE4D, PDE4DIP, PIGZ, PMP2, POU5F1P4, PRDM9, PTGDR2, PTPN1, RARRES2, RASAL1, RDX, RELA, RNF39,
SEC14L4, SEMA6A, SLC6A20, SMR3B, SOX5, SPATA2L, STEAP4, STX11, TAP2, TAPT1, TLK1, TLX2, TRIM49, TRIM62, TRPM1, UGT2B17, USP53, VAMP1, ZBTB17, ZCCHC4, ZNF440

Decreased expression (98):
- AAAS (aladin WD repeat nucleoporin)
- ABCC6 (ATP binding cassette subfamily C member 6)
- ACP3 (acid phosphatase 3)
- ACTR8 (actin related protein 8)
- AGPAT4 (1-acylglycerol-3-phosphate O-acyltransferase 4)
- AP5S1 (adaptor related protein complex 5 subunit sigma 1)
- APBB1IP (amyloid beta precursor protein binding family B member 1 interacting protein)
- ASGR2 (asialoglycoprotein receptor 2)
- ATAT1 (alpha tubulin acetyltransferase 1)
- BBS1 (Bardet-Biedl syndrome 1)
- CCDC106 (coiled-coil domain containing 106)
- CCDC186 (coiled-coil domain containing 186)
- CCDC71 (coiled-coil domain containing 71)
- CD79B (CD79b molecule)
- CEP295 (centrosomal protein 295)
- CLCF1 (cardiotrophin like cytokine factor 1)
- CLN6 (CLN6 transmembrane ER protein)
- CNN1 (calponin 1)
- CNPY4 (canopy FGF signaling regulator 4)
- CPNE7 (copine 7)
- CTAGE9 (CTAGE family member 9)
- CXCL2 (C-X-C motif chemokine ligand 2)
- DAGLA (diacylglycerol lipase alpha)
- DNAJC1 (DnaJ heat shock protein family (Hsp40) member C1)
- DOLK (dolichol kinase)
- FAM106A (family with sequence similarity 106 member A)
- FBXL7 (F-box and leucine rich repeat protein 7)
- GABRA2 (gamma-aminobutyric acid type A receptor subunit alpha2)
- GID4 (GID complex subunit 4 homolog)
- GUCA2A (guanylate cyclase activator 2A)
- H2BC11 (H2B clustered histone 11)
- H3C11 (H3 clustered histone 11)
- HDAC7 (histone deacetylase 7)
- HOXA2 (homeobox A2)
- HOXC10 (homeobox C10)
- HOXC8 (homeobox C8)
- HOXD10 (homeobox D10)
- IBSP (integrin binding sialoprotein)
- IFIT2 (interferon induced protein with tetratricopeptide repeats 2)
- IFNA14 (interferon alpha 14)
- INO80D (INO80 complex subunit D)
- IRX5 (iroquois homeobox 5)
- KCNK5 (potassium two pore domain channel subfamily K member 5)
- KIAA0319L (KIAA0319 like)
- KPTN (kaptin, actin binding protein)
- LIG4 (DNA ligase 4)
- MBTPS2 (membrane bound transcription factor peptidase, site 2)
- MGC12488
- MYH4 (myosin heavy chain 4)
- NEUROD1 (neuronal differentiation 1)
- NMUR1 (neuromedin U receptor 1)
- NPIPB15 (nuclear pore complex interacting protein family member B15)
- NPM3 (nucleophosmin/nucleoplasmin 3)
- NSUN6 (NOP2/Sun RNA methyltransferase 6)
- OCA2 (OCA2 melanosomal transmembrane protein)
- PADI2 (peptidyl arginine deiminase 2)
- PCBP4 (poly(rC) binding protein 4)
- PCDH12 (protocadherin 12)
- PDE7B (phosphodiesterase 7B)
- PDK4 (pyruvate dehydrogenase kinase 4)
- PIP (prolactin induced protein)
- PLA2G7 (phospholipase A2 group VII)
- PROX1 (prospero homeobox 1)
- QSER1 (glutamine and serine rich 1)
- RAB13 (RAB13, member RAS oncogene family)
- RAB33A (RAB33A, member RAS oncogene family)
- RAP1GAP2 (RAP1 GTPase activating protein 2)
- RAPSN (receptor associated protein of the synapse)
- RFNG (RFNG O-fucosylpeptide 3-beta-N-acetylglucosaminyltransferase)
- RSPH14 (radial spoke head 14 homolog)
- SCN5A (sodium voltage-gated channel alpha subunit 5)
- SETD1A (SET domain containing 1A, histone lysine methyltransferase)
- SEZ6L2 (seizure related 6 homolog like 2)
- SLC3A1 (solute carrier family 3 member 1)
- SLITRK5 (SLIT and NTRK like family member 5)
- SMPD2 (sphingomyelin phosphodiesterase 2)
- SNX16 (sorting nexin 16)
- SPATA20 (spermatogenesis associated 20)
- SPTBN5 (spectrin beta, non-erythrocytic 5)
- STAG3L4 (STAG3 cohesin complex component like 4 (pseudogene))
- STATH (statherin)
- SV2A (synaptic vesicle glycoprotein 2A)
- SYTL2 (synaptotagmin like 2)
- TAF15 (TATA-box binding protein associated factor 15)
- TCHH (trichohyalin)
- TIMP2 (TIMP metallopeptidase inhibitor 2)
- TMEM140 (transmembrane protein 140)
- TPSB2 (tryptase beta 2)
- TTC23 (tetratricopeptide repeat domain 23)
- UBE2D4 (ubiquitin conjugating enzyme E2 D4)
- VNN1 (vanin 1)
- ZDHHC14 (zDHHC palmitoyltransferase 14)
- ZNF10 (zinc finger protein 10)
- ZNF155 (zinc finger protein 155)
- ZNF354A (zinc finger protein 354A)
- ZNF76 (zinc finger protein 76)
- ZNF816 (zinc finger protein 816)
- ZSCAN31 (zinc finger and SCAN domain containing 31)
